Gene list: CPC005 PC3 24H-e6 berbamine-10.0
Species: Homo sapiens
Database: Enrichr library LINCS L1000 Chem Pert
Set type: genes differentially expressed after treatment with a drug or compound
Resource: https://clue.io/

Up-regulated or higher (30):
- FSTL3 (follistatin like 3)
- NAXD (NAD(P)HX dehydratase)
- BAX (BCL2 associated X, apoptosis regulator)
- CACYBP (calcyclin binding protein)
- BUB1 (BUB1 mitotic checkpoint serine/threonine kinase)
- CLCN7 (Cl-/H+ antiporter 7)
- CBFA2T2 (CBFA2/RUNX1 partner transcriptional co-repressor 2)
- CLTA (clathrin light chain A)
- DSG2 (desmoglein 2)
- ADH5 (alcohol dehydrogenase 5 (class III), chi polypeptide)
- CLPX (caseinolytic mitochondrial matrix peptidase chaperone subunit X)
- BLM (BLM RecQ like helicase)
- ATP1A1 (ATPase Na+/K+ transporting subunit alpha 1)
- COL1A1 (collagen type I alpha 1 chain)
- C6orf47 (chromosome 6 open reading frame 47)
- CA12 (carbonic anhydrase 12)
- DLGAP4 (DLG associated protein 4)
- GHR (growth hormone receptor)
- BATF (basic leucine zipper ATF-like transcription factor)
- CYP2A7 (cytochrome P450 family 2 subfamily A member 7)
- ARHGAP28 (Rho GTPase activating protein 28)
- CR2 (complement C3d receptor 2)
- EP400 (E1A binding protein p400)
- ARID4B (AT-rich interaction domain 4B)
- GMNN (geminin DNA replication inhibitor)
- DLGAP1 (DLG associated protein 1)
- GPR12 (G protein-coupled receptor 12)
- NOTCH1 (notch receptor 1)
- ARHGAP4 (Rho GTPase activating protein 4)
- EPPK1 (epiplakin 1)

Down-regulated or lower (19):
- ATP11B (ATPase phospholipid transporting 11B (putative))
- ATP2C1 (ATPase secretory pathway Ca2+ transporting 1)
- CACNA1I (calcium voltage-gated channel subunit alpha1 I)
- CEP68 (centrosomal protein 68)
- CLU (clusterin)
- ENSA (endosulfine alpha)
- IDUA (alpha-L-iduronidase)
- IFT122 (intraflagellar transport 122)
- IPO7 (importin 7)
- KAT8 (lysine acetyltransferase 8)
- MIA2 (MIA SH3 domain ER export factor 2)
- NALF2 (NALCN channel auxiliary factor 2)
- PHKA1 (phosphorylase kinase regulatory subunit alpha 1)
- PRKACA (protein kinase cAMP-activated catalytic subunit alpha)
- PTMA (prothymosin alpha)
- SYNRG (synergin gamma)
- TBC1D1 (TBC1 domain family member 1)
- TRAM2 (translocation associated membrane protein 2)
- USP15 (ubiquitin specific peptidase 15)
